Gene list: SPRY2
Organism: Homo sapiens
Source: Harmonizome dataset CM4AI KOLF21J CRISPRi Gene Perturbation Atlas
Set type: gene perturbation
Association: gene-gene perturbation associations by differential expression of gene A following perturbation of gene B
Measurement: gene expression by RNA-seq
sprouty homolog 2 (Drosophila). This gene encodes a protein belonging to the sprouty family. The encoded protein contains a carboxyl-terminal cysteine-rich domain essential for the inhibitory activity on receptor tyrosine kinase signaling proteins and is required for growth factor stimulated translocation of the protein to membrane ruffles. In primary dermal endothelial cells this gene is transiently upregulated in response to fibroblast growth factor two. This protein is indirectly involved in the non-cell autonomous inhibitory effect on fibroblast growth factor two signaling. The protein interacts with Cas-Br-M (murine) ectropic retroviral transforming sequence, and can function as a bimodal regulator of epidermal growth factor receptor/mitogen-activated protein kinase signaling. This protein may play a role in alveoli branching during lung development as shown by a similar mouse protein. [provided by RefSeq, Jul 2008] (NCBI Entrez Gene Database, 10253)

Increased expression (276):
ENTHD1, ASB17, OLFM4, SCNN1G, SLC30A4, SSTR5, PBOV1, GIMAP4, HCRTR2, CA6, TRIM77, CXCL9, SULT1A4, OLIG3, DMRTC1B, CABP4, TXNDC8, BTC, PDYN, GPR151, SERPINE1, UNC13C, IL5RA, C8orf48, PDZD9,
GJB5, TRPV3, BSX, THEMIS, STEAP4, FAM81B, TPH1, NPR3, C5orf46, ASCL3, RAB7B, CEACAM20, TCN1, KCTD4, GYS2, RPEL1, JCHAIN, PTGER2, PTGER1, UMODL1, CRH, CPB1, MEIKIN, SOWAHB, LRRC61,
NPIPB8, HLA-DRB5, IL2RB, PADI2, SCN2B, LRTM3, GPR37L1, ZNF705A, FAM228A, OR7D2, ACE2, GPR84, PLEK2, SPDYC, MYOG, APOBEC4, GOLGA7B, DOK2, GC, BDKRB1, OR1R1, DRC5, CCNP, SOFU1, PMIS2,
SLC7A13, GBP4, SOHLH1, SCEL, RHCG, IQCF1, CXCL16, C10orf67, SIX2, FOLR1, AGTR1, LY86, RASL10A, NAPSA, CEMP1, FAM167A, SCGN, MS4A4A, ROBO4, GJA3, MYT1L, SBK3, CATSPER3, FCER2, IL31RA,
DAO, NKX2-5, CDX2, ACTL10, ELAVL4, ACTRT1, FPR1, TAS2R5, FBXL8, SLX1A, F2RL3, MRLN, KLK7, ZSCAN4, C8G, CTF1, FNDC9, ITGB2, ENDOU, KRT3, LRCOL1, PCDHGB4, TF, PRSS33, OTOP2,
GPR61, DND1, CYP24A1, LRTM2, POF1B, APOC2, HUS1B, WFDC6, TRIM55, BPIFB4, TAT, EMX2, BPI, TPSG1, ADAMDEC1, COL17A1, P2RX3, AQP6, EFCAB9, EPGN, DKK4, GPR50, CD27, SLITRK6, POTEF,
PTCRA, KCNA7, FAIM2, CCL19, SERPINB3, FGF17, GALNT15, DRC1, ADAM10, C1orf105, ANKRD2, FCER1G, FOSB, KIF4B, PDK4, CLEC18A, SLC25A31, DRC7, FRMPD1, ANKRD33, NKX6-2, QTRT2, NICN1, NOVA2, WDHD1,
ARHGAP33, SLC67A1, NME2, C1orf21, HGS, SPATS1, LEMD2, ZNF2, MICB, DNTTIP1, NCAN, CCNF, HNRNPA2B1, SRA1, FZD7, PPP2R2C, TOMM7, TEX14, MYZAP, LMNTD2, PIAS3, CDC42BPG, RAP2C, CDKN1B, NMI,
COLEC12, GAL, CYB5R3, TUBB8, CCDC152, BHLHA15, NDRG1, GAD1, SNPH, ERFE, MIXL1, NWD1, CPNE8-AS1, SKP1, TGS1, TTC38, HESX1, WBP11, DNAJC24, MRPS6, DUSP29, NBPF20, SEMA6A, NAALADL1, CATSPERQ,
HOOK1, EIF5AL1, GOLGA8A, DYNC1I2, SLC29A2, FBXO45, NECAP1, CALB1, SLC11A2, TSGA10IP, TMEM208, KCNJ12, MRPS18B, PHLPP2, PDSS2, NAXD, NCBP2, PLXNA4, PRDX6, CISD1, NRAS, TBPL1, NDUFS6, YDJC, PSMB7,
STIP1, RASA1, CAMSAP3, TRIP6, UBB, KCNH2, GLB1, PTK7, ARRB1, PLTP, RNMT, IGSF8, RPS26, WDR6, VASP, ATP5PF, ZNF214, IKZF5, ID2, FABP5, RPL14, SH3GL1, UBA3, FUCA2, C19orf53,
SACK1F

Decreased expression (142):
GREM1 SLC6A18 RUFY4 SOX2 EBF4 MR1 GPR78 PLB1 SLC16A11 FGFR3 GLYAT MAEL SYTL5 ADH1A EPN3 OR14A16 TMEM215 ALG10B ATOH7 FXYD2 PROZ GOLGA6C BCL2L15 PFN4 TPTE
ADH6 H2BC8 LRRTM1 ZNF835 SLC6A3 CCN3 LEF1 PSCA F2RL2 TREH CATSPERT KRT86 PTPRQ SAMD5 SPRY2 PNLIPRP1 HSPA1L NDFIP1 ARMC9 USP34 R3HDM2 PIH1D1 SKP2 PTCHD1 MRAS
FLCN IQCK H4C16 CCDC73 KIAA0408 NR1H2 PNPLA4 MICAL3 RBBP5 KCNIP3 GBA1 CLEC16A IFITM3 ALX1 CSNK1D TVP23B MST1R CCDC170 HAPLN1 CNGA4 CHTF8 BRF1 SRSF8 RPS27L NEDD4L
QKI AP5M1 PARD6B NCOR1 CMTM1 BRPF1 PAQR6 TMT1B DNAL4 ZNF396 GOLPH3 SDK2 USP18 THUMPD3 OVOL2 SETD7 LASP1 REEP3 RAD9A TSPAN11 ZNF814 METTL4 TRIM37 NOTCH3 TPK1
RPS6KA5 SALL2 DPP6 CFLAR RAB14 PAAF1 CNNM4 RAE1 NTM DNMT3A H3C1 MTARC1 DLAT TRPV4 TSPYL2 FCHSD2 BANP ZBTB32 LPAR2 ATXN10 ATG4A RIBC2 PCDH10 EYA3 TRMT61A
KDM5A PPP2R3B MARCHF7 CLCN4 WDR17 H4C9 TXLNG IFITM1 CAPN6 RGS20 B9D2 SLC4A2 TRIM66 DDB2 CENPM WDR27 CTNND1
